Organism: Homo sapiens
Source: Enrichr library LINCS L1000 Chem Pert
Set type: genes differentially expressed after treatment with a drug or compound
Resource: https://clue.io/

Up-regulated or higher (41):
- AURKA (aurora kinase A)
- CEACAM1 (CEA cell adhesion molecule 1)
- DNAJA2 (DnaJ heat shock protein family (Hsp40) member A2)
- CDC14A (cell division cycle 14A)
- BTBD2 (BTB domain containing 2)
- INF2 (inverted formin 2)
- C11orf71 (chromosome 11 open reading frame 71)
- HNRNPH2 (heterogeneous nuclear ribonucleoprotein H2)
- ARFIP1 (ARF interacting protein 1)
- DNAJC6 (DnaJ heat shock protein family (Hsp40) member C6)
- TRIM13 (tripartite motif containing 13)
- APOBEC3B (apolipoprotein B mRNA editing enzyme catalytic subunit 3B)
- CYP1A2 (cytochrome P450 family 1 subfamily A member 2)
- ITGA5 (integrin subunit alpha 5)
- WIPF2 (WAS/WASL interacting protein family member 2)
- PCLAF (PCNA clamp associated factor)
- ANXA7 (annexin A7)
- APOBEC3A (apolipoprotein B mRNA editing enzyme catalytic subunit 3A)
- LGI1 (leucine rich glioma inactivated 1)
- ADH5 (alcohol dehydrogenase 5 (class III), chi polypeptide)
- LIG3 (DNA ligase 3)
- PRCP (prolylcarboxypeptidase)
- CASP6 (caspase 6)
- ART3 (ADP-ribosyltransferase 3 (inactive))
- BNIP3L (BCL2 interacting protein 3 like)
- SMNDC1 (survival motor neuron domain containing 1)
- LAP3 (leucine aminopeptidase 3)
- TBC1D1 (TBC1 domain family member 1)
- PPP2R5A (protein phosphatase 2 regulatory subunit B'alpha)
- NRG1 (neuregulin 1)
- COPZ2 (coat protein complex I subunit zeta 2)
- KIF2C (kinesin family member 2C)
- NT5DC2 (5'-nucleotidase domain containing 2)
- ARID5B (AT-rich interaction domain 5B)
- CTF1 (cardiotrophin 1)
- ATP5PF (ATP synthase peripheral stalk subunit F6)
- EPS15 (epidermal growth factor receptor pathway substrate 15)
- BEX4 (brain expressed X-linked 4)
- CREB3L1 (cAMP responsive element binding protein 3 like 1)
- ING1 (inhibitor of growth family member 1)
- EHD2 (EH domain containing 2)

Down-regulated or lower (61):
- GLRX (glutaredoxin)
- GOLGA2 (golgin A2)
- PYGL (glycogen phosphorylase L)
- ELK4 (ETS transcription factor ELK4)
- HDC (histidine decarboxylase)
- PRPF18 (pre-mRNA processing factor 18)
- ARHGAP26 (Rho GTPase activating protein 26)
- CDV3 (CDV3 homolog)
- USP22 (ubiquitin specific peptidase 22)
- CHD8 (chromodomain helicase DNA binding protein 8)
- AGPAT4 (1-acylglycerol-3-phosphate O-acyltransferase 4)
- LSM14A (LSM14A mRNA processing body assembly factor)
- ARHGAP22 (Rho GTPase activating protein 22)
- HFE (homeostatic iron regulator)
- EHD3 (EH domain containing 3)
- GRN (granulin precursor)
- DSP (desmoplakin)
- CARMIL1 (capping protein regulator and myosin 1 linker 1)
- ANK2 (ankyrin 2)
- CD33 (CD33 molecule)
- FNDC3A (fibronectin type III domain containing 3A)
- TFAP2A (transcription factor AP-2 alpha)
- FBXO9 (F-box protein 9)
- CLOCK (clock circadian regulator)
- RAC2 (Rac family small GTPase 2)
- ARHGAP19 (Rho GTPase activating protein 19)
- ITCH (itchy E3 ubiquitin protein ligase)
- TCERG1 (transcription elongation regulator 1)
- ALX3 (ALX homeobox 3)
- NPR2 (natriuretic peptide receptor 2)
- CAT (catalase)
- ACOT9 (acyl-CoA thioesterase 9)
- SNHG20 (small nucleolar RNA host gene 20)
- CHD3 (chromodomain helicase DNA binding protein 3)
- ADAMTS7 (ADAM metallopeptidase with thrombospondin type 1 motif 7)
- FAM153A (family with sequence similarity 153 member A)
- FAM149B1 (family with sequence similarity 149 member B1)
- ABCA6 (ATP binding cassette subfamily A member 6)
- FDFT1 (farnesyl-diphosphate farnesyltransferase 1)
- ADD3 (adducin 3)
- ADAR (adenosine deaminase RNA specific)
- EPAS1 (endothelial PAS domain protein 1)
- ADSL (adenylosuccinate lyase)
- CALU (calumenin)
- ARAP2 (ArfGAP with RhoGAP domain, ankyrin repeat and PH domain 2)
- EFCAB11 (EF-hand calcium binding domain 11)
- C6orf62 (chromosome 6 open reading frame 62)
- CXCL9 (C-X-C motif chemokine ligand 9)
- HERC6 (HECT and RLD domain containing E3 ubiquitin protein ligase family member 6)
- CPNE6 (copine 6)
- XBP1 (X-box binding protein 1)
- BHLHE40 (basic helix-loop-helix family member e40)
- GPRASP3 (G protein-coupled receptor associated sorting protein family member 3)
- IPO9 (importin 9)
- CD164 (CD164 molecule)
- ABCA5 (ATP binding cassette subfamily A member 5)
- CHPF2 (chondroitin polymerizing factor 2)
- AFF1 (ALF transcription elongation factor 1)
- AMACR (alpha-methylacyl-CoA racemase)
- MAPRE3 (microtubule associated protein RP/EB family member 3)
- PRR5 (proline rich 5)

Gene set: CPC010 HCC515 6H-beclomethasone-10.0
